Organism: Homo sapiens
Source: Harmonizome dataset LINCS L1000 CMAP Signatures of Differentially Expressed Genes for Small Molecules
Set type: small molecule perturbation
Association: gene-small molecule associations by differential expression of gene following small molecule perturbation
Measurement: gene expression by L1000 assay

Increased expression (101):
IFITM1, TYROBP, SELENOP, SPARCL1, PERP, EGR2, ENPP2, ADH1B, IL1B, GUCY1B1, GPNMB, RGS5, A2M, STC1, CES1, SERPINA5, SPON2, GNAS, ACKR1, PECAM1, APOLD1, SLPI, SERPINF1, SERPING1, SDC2,
ITM2A, CPE, CSF1R, CCL20, XIST, ATF3, PARP8, IER3, PLVAP, PTGS1, CSTA, COL5A2, FOSB, NPTX2, GUCY1A1, SYNGR2, HLA-DPA1, KLHL24, ATP5F1E, SNAP25, PTGDS, REG1A, SCGB1A1, C1QA, TMEM231,
RARRES2, ITGAV, EPAS1, IL1R1, BACE2, GPM6A, 1060P11.3, ITM2C, EGFL6, TF, ADIRF, IL7R, IGFBP2, DPT, FHL1, C1QB, FBLN1, CETN2, HLA-DQB1, E2F2, LOC100272216, CXADR, MFAP2, ALDH5A1, ME1,
SFN, MAGEA6, VWF, GADD45B, CFD, EGR1, QPRT, IL1RN, HCAR3, LAMP3, TMSB15A, GUK1, AQP1, MXRA5, FAM107A, MAGEA3, ASPN, TMEM14B, MEIS1, HLA-DQA1, BBLN, GUSBP3, PLLP, ACKR3, SLCO3A1,
PTPRC

Decreased expression (74):
- ACBD3 (acyl-CoA binding domain containing 3)
- ADRB2 (adrenoceptor beta 2)
- APOBEC3B (apolipoprotein B mRNA editing enzyme catalytic subunit 3B)
- ARF6 (ARF GTPase 6)
- ATP1A1 (ATPase Na+/K+ transporting subunit alpha 1)
- ATP1B1 (ATPase Na+/K+ transporting subunit beta 1)
- AURKA (aurora kinase A)
- CBR3 (carbonyl reductase 3)
- CCNA2 (cyclin A2)
- CCNB2 (cyclin B2)
- CDC20 (cell division cycle 20)
- CDC25B (cell division cycle 25B)
- CEACAM1 (CEA cell adhesion molecule 1)
- CEACAM5 (CEA cell adhesion molecule 5)
- CEACAM6 (CEA cell adhesion molecule 6)
- CEP55 (centrosomal protein 55)
- CHPT1 (choline phosphotransferase 1)
- CNN3 (calponin 3)
- DKK1 (dickkopf Wnt signaling pathway inhibitor 1)
- DLGAP5 (DLG associated protein 5)
- DNAJB1 (DnaJ heat shock protein family (Hsp40) member B1)
- EIF4B (eukaryotic translation initiation factor 4B)
- EIF4E (eukaryotic translation initiation factor 4E)
- FOSL1 (FOS like 1, AP-1 transcription factor subunit)
- G3BP2 (G3BP stress granule assembly factor 2)
- GABRP (gamma-aminobutyric acid type A receptor subunit pi)
- GCH1 (GTP cyclohydrolase 1)
- GLDC (glycine decarboxylase)
- H1-0 (H1.0 linker histone)
- HSPA8 (heat shock protein family A (Hsp70) member 8)
- IGFBP4 (insulin like growth factor binding protein 4)
- IRS2 (insulin receptor substrate 2)
- JADE2 (jade family PHD finger 2)
- KCNN4 (potassium calcium-activated channel subfamily N member 4)
- LASP1 (LIM and SH3 protein 1)
- MAP4K4 (mitogen-activated protein kinase kinase kinase kinase 4)
- MCM3 (minichromosome maintenance complex component 3)
- MELK (maternal embryonic leucine zipper kinase)
- MYO10 (myosin X)
- NET1 (neuroepithelial cell transforming 1)
- NOTCH2 (notch receptor 2)
- PCNA (proliferating cell nuclear antigen)
- PDE4B (phosphodiesterase 4B)
- PFKP (phosphofructokinase, platelet)
- PHLDA1 (pleckstrin homology like domain family A member 1)
- PLAC8 (placenta associated 8)
- POLE2 (DNA polymerase epsilon 2, accessory subunit)
- POLG2 (DNA polymerase gamma 2, accessory subunit)
- PPP1CC (protein phosphatase 1 catalytic subunit gamma)
- PTP4A1 (protein tyrosine phosphatase 4A1)
- PTX3 (pentraxin 3)
- RASA1 (RAS p21 protein activator 1)
- RNPS1 (RNA binding protein with serine rich domain 1)
- SLC16A3 (solute carrier family 16 member 3)
- SNRPE (small nuclear ribonucleoprotein polypeptide E)
- SPP1 (secreted phosphoprotein 1)
- SUV39H1 (SUV39H1 histone lysine methyltransferase)
- TCN1 (transcobalamin 1)
- TIMM9 (translocase of inner mitochondrial membrane 9)
- TLR4 (toll like receptor 4)
- TM4SF1 (transmembrane 4 L six family member 1)
- TRAM2 (translocation associated membrane protein 2)
- TRAPPC3 (trafficking protein particle complex subunit 3)
- TUBB6 (tubulin beta 6 class V)
- TXLNA (taxilin alpha)
- UBE2S (ubiquitin conjugating enzyme E2 S)
- USP1 (ubiquitin specific peptidase 1)
- USP7 (ubiquitin specific peptidase 7)
- VAPA (VAMP associated protein A)
- VCAN (versican)
- WDR1 (WD repeat domain 1)
- YWHAE (tyrosine 3-monooxygenase/tryptophan 5-monooxygenase activation protein epsilon)
- ZC3H4 (zinc finger CCCH-type containing 4)
- ZMIZ1 (zinc finger MIZ-type containing 1)

Set: BRD-K43389698_BMS-387032_MDAMB231_24_h_1.11_um
